Silenced gene: NUDT22
Species: Homo sapiens
Database: CM4AI KOLF21J CRISPRi Gene Perturbation Atlas, Harmonizome

Up-regulated genes (232):
CD300LD, KRTAP9-9, DLX5, NRROS, CFAP184, TNR, CLEC11A, PMP2, VTCN1, EGLN1, VASN, TBX21, TNNI1, DACT2, BOLA2, SYCP2, PYDC2, OR51I2, CFC1, CDH22, CCR3, KCNJ15, SULT1C3, SLC10A6, PDE5A,
LOC124903372, ADGRG7, IL31RA, PRDM7, RAX2, TGM7, GDF9, HEPN1, GALNT15, HBZ, THBD, TDO2, JCHAIN, ZAP70, SIGLEC7, INHBC, TTC16, IL17B, CPLX4, MANEA, FAM107A, CYP1A1, ZACN, LRRC15, OR52E4,
SOX1, CTSS, TLL2, SLC5A7, SMPD1, GBP2, DIO3, CD93, GRIA2, TRIM77, WWP1, HTR2A, FAM81B, RSPO3, ROM1, TCAF2, PLAAT2, FAM86B2, LGALS12, ATOH7, RPRD1A, ACMSD, CRX, C9, MORC1,
COX8C, SLC16A11, OLIG3, ASB15, RHCG, TNFSF18, GBE1, DEPP1, RAX, CCDC196, DMRT1, MAGEC3, YY1AP1, ARSH, SYCE2, CX3CL1, P2RY6, FNDC1, C10orf53, ITGAX, PEX11A, MYOM3, IQCF5, PON1, HNRNPUL2,
IGFBP2, SLC35D4, TMEM141, CD34, DLD, ASCL1, ASB4, MCHR1, MMEL1, MESP1, SLC6A13, RIIAD1, OR2J3, CXCR5, ARX, FYB1, EIF4E1B, INTS15, SERPINB3, NTNG2, XAGE3, SMIM21, HTR6, CCDC198, PCDHA4,
MS4A13, ACOT12, CABP7, IRF5, PRSS38, CFAP97D1, BCR, AOC1, DDI2, ZNF181, IL6, CSF2RB, CIMIP6, MSGN1, RASGRF1, CLEC4E, DEGS2, FHIT, KRT23, AXDND1, CD69, SERTM2, ACTL10, TG, NFAT5,
TRPM2, OR1L6, MYOM2, COL6A1, PTGDR2, GOLGA6B, MRGPRX3, FIBIN, LGR6, CTCF, GREP1, CWF19L1, SCG2, FOXL1, AKNAD1, MSX2, PYDC5, BLNK, LOC107986837, ACR, OR13D1, ABCC12, NDUFS8, B3GLCT, RHBDD1,
MYH6, LIN7A, PNMA6F, CABCOCO1, MTSS2, COPZ2, ARHGAP20, SI, ASB9, NNMT, SLC39A12, LGALS4, FOLR1, ASB17, IZUMO3, H3C3, FAM177B, ARHGAP23, OR56B1, LRRC31, DDN, C9orf152, GC, FGF17, USP27X,
NEURL3, SPDYC, POLE4, LGR5, NXNL1, MPP4, EPB42, NRF1, C9orf78, KCNJ1, DMRTC1, SLC36A2, PLVAP, WFDC9, DCN, TMEM275, BTBD7, PASD1, UTP18, LRRN4CL, FKBP7, FAM240C, CFAP107, GCSAM, OR10A6,
UCN, TMEM117, ADAD2, RAB43, C16orf78, PKDREJ, ZFP92
